CRCGN016_MCF10A.TP53.M_24H:C16
Homo sapiens, Harmonizome dataset Carcinogenome Chemical Perturbation Carcinogenicity Signatures

2,4-diaminotoluene 98.95 um perturbation at 24 h in MCF10A.TP53.M (Carcinogenome)

Set type: small molecule perturbation
Association: gene-small molecule perturbation associations by differential expression of gene following small molecule perturbation
Measurement: gene expression by L1000 assay

Increased expression (22):
PLCB3, ABCC5, TOMM34, NR3C1, CCDC85B, WIF1, CCNH, PPOX, COQ8A, COMP, SLC37A4, ATF5, MOK, POLL, CYP2W1, RUVBL1, KRI1, RRP9, MAP1S, DVL1, CHMP6, NFATC3

Decreased expression (24):
CIAPIN1, ANKRD10, TCTA, CCNB1, KIF14, KIF20A, UBE3C, PUF60, LYPLA1, NPDC1, BPNT2, ZMYM2, THEM6, PPP2R5E, FNDC3B, OXA1L, EIF1AY, PCNA, IQGAP1, KDM5D, RPS4Y1, PIGZ, SOSTDC1, USP9Y
